GSE184884_7_v_1_gps2_mouse
Mus musculus (genes given as human orthologs), Harmonizome dataset RummaGEO Gene Perturbation Signatures

bmdm wt il4 rna seq macrophage strain c57bl/6 6h cells vs bmdm gps2 ko il4 rna seq macrophage strain c57bl/6 6h cells (RummaGEO, )

Study: GSE184884
Link: https://rummageo.com/term-search?q=GSE184884
Set type: gene perturbation
Association: gene-gene perturbation associations by differential expression of genes across RNA-seq samples from NCBI GEO
Measurement: gene expression by RNA-seq

Increased expression (915):
AACS, AATF, ABCC1, ABTB2, ABTB3, ACAP1, ACER3, ACHE, ACLY, ACSBG1, ACSL3, ACSL4, ACTB, ACTG1, ACTN1, ACTR3, ACVR2A, ADAM8, ADCK5, ADCY7, ADGRE1, ADGRG6, ADIPOR1, ADNP2, ADORA2B,
ADPGK, ADRB2, AEBP2, AGRN, AHRR, AIDA, AIF1, AKAP1, AKAP8, AKNA, AKR1A1, ALAS1, ALCAM, ALOX5, AMFR, AMPD3, ANKRD27, ANKRD52, ANPEP, ANTXR2, ANXA1, ANXA2, AOAH, AP1B1, AP2B1,
APBB1IP, APOBEC1, APOC2, APOE, APPL2, AQP9, ARAP3, ARF3, ARHGAP12, ARHGAP25, ARHGAP30, ARHGAP4, ARHGAP6, ARHGEF1, ARHGEF10L, ARHGEF7, ARID3B, ARL4C, ARMC7, ARPC2, ARPC5, ARRB2, ASNS, ATE1, ATG16L1,
ATG9B, ATIC, ATP2B4, ATP6V0A1, ATP6V0C, ATP8B4, ATRNL1, ATXN2L, AXL, B2M, B3GNT7, BCL2, BCL3, BCL6, BECN1, BHLHE41, BIRC2, BLCAP, BNIP2, BTBD1, BTBD19, BTG2, C16orf54, C18orf54, C1QA,
C1QB, C1QC, C3AR1, C3orf70, C5AR1, C6orf120, C6orf62, CA4, CACNA1D, CAMTA2, CAP1, CAPN2, CARHSP1, CARM1, CASS4, CAVIN3, CBX4, CCDC152, CCDC174, CCK, CCL2, CCL24, CCL5, CCND1, CCNL1,
CCNL2, CCR1, CCR2, CCT6A, CD14, CD164, CD207, CD276, CD300LB, CD33, CD44, CD52, CD53, CD68, CD72, CD74, CD80, CD86, CD93, CDC42EP3, CDK14, CDK18, CDK6, CDKN1A, CEP68,
CERS3, CERS4, CFL1, CFP, CHCHD4, CHD4, CHD5, CHST11, CHST3, CIC, CITED2, CLEC12A, CLEC4E, CLEC5A, CLEC7A, CLIC1, CLINT1, CLK1, CLK2, CLN3, CMKLR1, CMTM3, CMTM6, CNBP, CNNM4,
COL18A1, COL1A1, COL1A2, COL6A1, CORO1A, COTL1, CPEB2, CPNE1, CREBZF, CRTC3, CSF1R, CSTF2T, CTDSP1, CTSB, CTSC, CTSD, CTSH, CTSL, CTSS, CTTNBP2NL, CUEDC1, CUL7, CX3CR1, CXCL14, CXCL16,
CYBB, CYP2S1, CYP51A1, CYSLTR1, CYTH4, DAB2, DACH1, DAGLB, DAPK1, DAZAP2, DCAKD, DDX18, DDX21, DDX5, DENND4B, DENND6B, DGKD, DHCR24, DHCR7, DHX9, DIAPH1, DIAPH2, DIPK2A, DKC1, DMWD,
DMXL2, DNAAF9, DNAJA2, DNAJB5, DNASE1L1, DOCK11, DOCK2, DOCK8, DOK2, DPEP2, DPEP3, DR1, DUSP1, DUSP3, DUSP6, DUSP7, DUSP8, DYNLL1, EBAG9, ECM1, EEF1A1, EFHD2, EFR3B, EID1, EIF4B,
EIF4ENIF1, EIF4G3, ELK3, ELMO2, ELOA, ELOVL6, EMP1, EPPK1, EPS15L1, ESYT1, ETS1, ETS2, EVI2A, EVI2B, EVL, EXTL3, F13A1, FABP5, FADS1, FAM217B, FBRS, FBXL12, FCER1G, FCGR1A, FCRL2,
FDFT1, FDPS, FERMT3, FGD3, FGF2, FGR, FHL3, FHOD1, FILIP1L, FLNA, FLRT3, FLT1, FLT4, FMNL1, FMNL3, FNBP1, FNBP1L, FOS, FOSL2, FOXK2, FPGS, FRMD6, FUBP1, FYB1, FYN,
FZR1, G3BP1, G6PD, GALNT9, GART, GATM, GDI1, GGTA1, GHITM, GJA1, GLRX, GNG2, GNG5, GNL3, GOLGA7, GPNMB, GPR107, GPR84, GPR85, GPSM1, GPSM3, GRIPAP1, GRN, GSAP, GSE1,
GTF2I, GTPBP4, GYPC, H1-0, H3-3B, HEXA, HGSNAT, HHEX, HLA-DMA, HMGA1, HMGCR, HMGCS1, HNRNPF, HNRNPH1, HNRNPK, HNRNPR, HNRNPU, HNRNPUL2, HPGD, HPS3, HSD17B7, HSPA9, HTRA2, ID2, IDI1,
IER5, IFFO2, IFNAR1, IFNGR1, IFNGR2, IGF2BP1, IGF2R, IGFBP4, IGSF9, IKBKE, IKZF1, IL10RA, IL17RA, IL1B, IL1RN, IL21R, IL36R, IMP4, INO80, INPP5D, INSIG1, INTS6L, IRAK1, IRAK3, IRF2BPL,
IRF5, IRF7, IRF8, ITGA4, ITGA5, ITGA6, ITGA9, ITGAM, ITGAX, ITGB1, ITGB3, ITM2B, ITPRIPL2, IVNS1ABP, JAG1, JARID2, KANK3, KANSL2, KANSL3, KCNA2, KCTD11, KCTD12, KDM6B, KDR, KITLG,
KLF7, KPNB1, LAMP1, LAPTM5, LASP1, LCP1, LDHB, LDLR, LENG8, LEPROT, LETMD1, LGALS3BP, LGMN, LIPT2, LPAR6, LPCAT2, LRPAP1, LRRC25, LRRC41, LRRFIP1, LRSAM1, LSM14A, LSR, LSS, LST1,
LTB4R, LY6E, LYL1, LYN, LYZL4, M6PR, MACIR, MAF, MAFB, MAML3, MAN1A1, MAN2B1, MAN2B2, MAP2K1, MAP3K5, MAP3K9, MAP4, MARCHF1, MARCKS, MARCKSL1, MARS1, MAT2A, MATK, MAX, MCL1,
MEF2A, MEF2C, MEFV, METTL14, MEX3B, MGRN1, MICALL1, MID1IP1, MKNK1, MMP10, MMP12, MMP13, MMP8, MOB1A, MOB3C, MOGS, MORC2, MORC3, MORF4L2, MPG, MRC1, MS4A4A, MS4A7, MSH5, MSMO1,
MSN, MSR1, MTCL2, MTDH, MTHFD2, MTMR10, MTPN, MTRR, MTUS1, MVB12B, MYADM, MYBBP1A, MYD88, MYH9, MYO1B, MYO1C, MYO1D, MYO1F, MYO1G, N4BP2L1, NAA60, NAGA, NARS1, NBEAL2, NCF1,
NCF2, NCF4, NCKAP1L, NCS1, NCSTN, NDFIP2, NDOR1, NEK9, NES, NEURL1, NEURL3, NEURL4, NFAM1, NFKBIA, NFKBID, NFKBIE, NFKBIZ, NFRKB, NFXL1, NFYA, NIN, NISCH, NLRP3, NOA1, NOC3L,
NOL9, NOLC1, NOP2, NOP56, NOP58, NOTCH1, NPTX1, NRROS, NSD1, NSUN2, NT5E, NUDT16, NUMB, NXF1, OPHN1, OXSR1, P2RY6, P4HA1, PALD1, PALLD, PARVB, PCBP1, PCDH7, PCDHA6, PCNP,
PDE1B, PDGFA, PDGFB, PDLIM7, PDPN, PEA15, PEAK1, PELI2, PF4, PFKP, PHC2, PHF1, PHF8, PHLDA1, PICALM, PID1, PIEZO1, PIK3AP1, PIK3CB, PILRA, PIM3, PISD, PKP4, PLA2G7, PLAU,
PLAUR, PLD4, PLPP2, PLSCR3, PLTP, PLXDC2, PLXNB2, PMEPA1, PMP22, POFUT2, POGK, POLG, POLR1B, POLR2M, POMK, PORCN, POU2F2, PPFIA4, PPP1R13B, PPP1R18, PPP1R21, PPP1R3D, PPP2CA, PPRC1, PRAG1,
PRKAB1, PRKAR1A, PRKCD, PRKCZ, PRKX, PRMT6, PROKR1, PRPF39, PRPF8, PSAP, PSD4, PSME3, PSTPIP2, PTBP1, PTGER4, PTGIS, PTGS1, PTK2B, PTPN11, PTPN12, PTPN6, PTPN7, PTPRC, PTPRE, PTPRO,
PUM3, PUS7, PXDC1, QPCT, R3HDM1, RAB5C, RAB7A, RAB7B, RALB, RALGAPA2, RALGPS1, RAP1B, RAP1GDS1, RAP2A, RAP2B, RAP2C, RAPGEF5, RASA1, RASGEF1B, RASGRP4, RASSF1, RASSF2, RASSF5, RBPJ, RCBTB2,
RCN1, RDH10, RETREG1, RGS11, RGS14, RGS16, RGS2, RGS9BP, RHBDL2, RHOBTB1, RHOC, RHOG, RHOJ, RIN2, RINL, RLIM, RMI1, RNASE6, RND3, RNF111, RNF180, RNF20, RNF44, RNPS1, RPL23,
RPL7, RPS6KA3, RPS7, RRP1B, RSRP1, RTF2, RTN4, RTP4, RYBP, S100A10, S100A11, S100A6, S1PR1, SAMD9L, SAXO6, SBK1, SC5D, SCAMP2, SCAMP5, SCIMP, SDC4, SELENOP, SEMA4A, SEMA4D, SEMA6D,
SENP3, SEPHS2, SEPTIN8, SEPTIN9, SERPINB2, SESN1, SF1, SF3B3, SFPQ, SFT2D1, SFT2D2, SGMS1, SGPP1, SH3BP2, SH3KBP1, SH3PXD2A, SIDT2, SIGLEC1, SINHCAF, SIPA1L2, SIRPA, SKI, SLAMF9, SLC12A4, SLC13A3,
SLC15A3, SLC1A5, SLC20A1, SLC25A3, SLC25A37, SLC25A45, SLC35E1, SLC38A1, SLC38A2, SLC39A10, SLC39A14, SLC7A5, SLC7A6OS, SLC7A8, SLC9A9, SLCO2B1, SLPI, SMAGP, SMG7, SMIM15, SMIM3, SMIM36, SMOX, SMYD5, SNAPIN,
SNTB2, SNU13, SNX1, SNX18, SORL1, SPATA13, SPIN4, SPINT1, SPOP, SPRY2, SPTAN1, SQLE, SREBF2, SRGN, SRSF2, SRSF5, SRSF6, SSH2, ST3GAL1, ST3GAL5, ST8SIA4, STAB1, STAP1, STARD4, STAT2,
STAT5A, STIM2, STK10, STK17B, STK38L, STK40, STRIP1, STX2, SUSD6, SVIL, SWAP70, SYN1, SYNE1, SYT11, TAB2, TAF4B, TAF5L, TAGLN2, TAOK3, TARDBP, TARS1, TASOR2, TBXAS1, TCEAL8, TEC,
TFE3, TGFB1, TGFBI, TGFBR2, TGM2, TGS1, THBS2, THEMIS2, THUMPD1, TIFAB, TIMCC, TIPRL, TIRAP, TK2, TLE3, TLN1, TLR1, TLR2, TM6SF1, TMBIM1, TMEFF1, TMEM127, TMEM132D, TMEM150B, TMEM165,
TMEM168, TMEM171, TMEM176A, TMEM176B, TMEM179B, TMEM185B, TMEM260, TMEM50A, TMEM63A, TMSB4X, TNF, TNFAIP2, TNFRSF11A, TNIP3, TNNC1, TNPO2, TOB2, TOGARAM1, TOR4A, TP53, TPM3, TPM4, TRAF1, TRAF7, TRAPPC14,
TREM1, TRH, TRIB1, TRPT1, TSC22D4, TSHZ1, TSPOAP1, TSR1, TTC39B, TUBA1C, TUBB2A, TUT7, TXNIP, TYROBP, UBA1, UBA2, UBALD1, UBASH3B, UBE2I, UBE2Q1, UBP1, UCK2, UCP2, UNC93B1, UNK,
UPP1, USPL1, UTP25, VASP, VCL, VDAC2, VIM, VMA21, VMA22, WAS, WDR1, WDR13, WDR3, WDR43, WDR77, WSB1, XIAP, XYLT2, YKT6, YWHAG, YWHAH, YWHAZ, ZCCHC24, ZDHHC5, ZDHHC8,
ZFAND3, ZFP36, ZFP36L1, ZFP36L2, ZMYM2, ZMYND15, ZMYND8, ZNF263, ZNF516, ZNF608, ZNF652, ZSCAN26, ZSWIM6, ZSWIM8, ZYX

Decreased expression (880):
PACC1, TTYH2, ETHE1, SLC48A1, ARHGAP10, ENTPD7, SMC1A, KIF18B, MELK, NDUFA1, GLA, MRPL30, FTSJ1, COL4A1, CHAF1B, NAP1L1, SLC35F6, CYB5A, AUNIP, MGAT1, ACO2, CENPI, HDLBP, RFC4, NUCKS1,
KLF2, SLC35H1, LSM6, ATP5ME, CPSF6, ST6GAL1, MCOLN2, PAFAH1B2, NUDT14, HAT1, UBE2C, CLPB, MRPL15, RNF130, MYL9, CKAP2L, HSD17B10, SLC4A1AP, SLC25A10, SHMT1, CCNA2, BANF1, GBA1, CDCA3, PROCR,
BAG1, SMC4, SKA2, PANX1, ZW10, GDA, GINS2, TOP2A, LTBP3, ATP6V1D, HAUS5, STIL, SNX16, ANKLE1, RHOF, PRDX1, WDR83OS, SAE1, TMSB10, NDUFAB1, RNF144B, DAD1, CENPX, RAD54B, MRGPRE,
SMARCB1, LMNB1, PRPSAP2, PEX26, GALNT6, ZWILCH, PAFAH2, CASP6, GPX4, IFT52, COX7B, EZH2, EDEM2, CREG1, PPP1R15A, OAZ2, NSL1, MFGE8, PRDX5, ST13, CENPE, CDC20, TYMS, PMF1, NUDT22,
GPT, NDUFA9, MRPS28, PGAP6, POLE, PLA2G4D, UFC1, SLIRP, MYDGF, CMC2, RFC2, CSRNP1, SND1, MPHOSPH8, ANXA3, TMEM248, ACOT7, SERHL2, RAD54L, ARL8B, TK1, KIF22, KNSTRN, C6orf89, CENPO,
SELENOW, MERTK, NDC80, DCAF11, CD47, TBC1D20, CLN5, PPP1R2, HMGN2, COPZ1, OIT3, CTDSPL, TRAIP, TMEM242, SORD, UCN, PTGR1, EEF2K, CD81, CALR, TPX2, UROD, SLC11A1, CKS1B, ATP6V1A,
MPV17L2, IDH1, DUT, CDC45, DNMT3A, DNASE2, EEPD1, ASF1B, MANF, KATNBL1, ALOX5AP, NEK2, MSANTD3, SLC35B1, ELOF1, FOXM1, BHLHE40, DHDDS, ACSF2, SPC25, SLC49A4, TPCN1, IDH3G, ESPL1, HMGB2,
CD274, GSS, PRDX4, MRPL34, TUBE1, BCAP31, ODF2, LYSET, TNS2, GINS1, POLA2, PCYT1A, MLLT3, ITGAV, DERL2, BIRC5, RBBP4, KIF20B, TMEM120A, RPN2, MRPL58, NDUFB2, DNAJB11, ZNF367, NDUFAF2,
DNMT1, BRK1, KIF2C, FAF1, HPSE, ATP6V1E1, ERCC6L, MRPL28, SGIP1, DNPEP, CD5L, PTRHD1, MAP9, CGNL1, S100A4, VRK3, SKA1, LRRC75A, PTDSS2, TMEM254, RPS27A, SMPD1, PRC1, MEMO1, FBLIM1,
ECI2, ESAM, GLRX3, NPRL2, GPX3, ECT2, CBX6, MAD2L1, FTH1, FAM53B, PAPSS2, ZBED3, IQCK, ATP5IF1, SLC2A3, GTF2H1, CHTF18, HTATIP2, KIAA1671, HMMR, AHCY, P4HA2, RPA1, PLK1, NAA50,
ATP5F1C, AKR1E2, DNER, MECR, NPC1, AAGAB, CLSPN, NIT2, PLGRKT, PRPS1, EDNRB, KNTC1, SYK, POC1A, TMX1, TEX9, OSBPL9, HSD17B4, GTSE1, CENPN, GNB5, PDIA3, FBXO5, ABCG1, CCNB1,
LIPA, UPF2, PRR11, TAF6L, SPAG5, SGO2, SMYD3, CDKN2C, B4GALT1, TXN, OLFM1, LTC4S, ALS2CL, SLC29A1, STMN1, LSM2, PBK, NCOA3, NOL7, NICN1, SEC14L1, DCK, SSR1, ALDH1B1, GALK2,
CDC6, PBDC1, RAD51B, CALD1, STX18, CD244, SGO1, IVD, CD300A, SGF29, LRR1, SELPLG, GGA2, NUDT16L1, PIR, ARHGEF39, RHOA, NDUFC2, RUMY1, DTL, GPR137B, PSMA5, ANAPC5, NUMBL, PDIA6,
UBE2K, MDH1, KIF15, RACGAP1, TMEM273, SELENOH, FANCA, TMEM26, BRCA1, B3GNT3, PLEKHF2, EXO1, BUB1, LPXN, SREK1, SLCO4A1, PDCD1LG2, ADISSP, COPZ2, FCHO1, PRIM2, KIF23, DDOST, LPCAT3, NCAPD2,
TRIB3, PSRC1, EMP2, E2F2, DNAJC3, SOAT1, SDF2, KLF9, TEDC1, SLC25A12, C15orf40, ACOT13, BAIAP2, SCARB2, MRPS16, SELENOS, ARL6IP1, ITGB7, LDHA, PHKA2, DPPA3, LIAS, VEGFB, MTUS2, CENPM,
NME6, ATP2B1, GASK1B, LMAN1, PCNA, TSPAN3, PGM1, ATP6V1B2, MGST2, TENT5C, SACK1F, RAB5IF, CCNE1, NT5DC2, SOD1, VCP, ABCC5, CD40, NDUFV2, UHRF2, DAP3, DPP7, URGCP, TMEM109, NQO1,
GAA, POP5, GSTZ1, EPHA2, WRAP53, MCF2L, E2F8, DDHD1, GPR157, NCK2, UBXN8, HMOX1, CCNF, CREB3L2, MAGT1, GALM, NAA40, NAMPT, MYCBP2, FTL, BUD31, HBEGF, IFT22, CLDN11, RAB10,
SSR2, ARHGDIB, SLC39A6, CEP85, RNASEH2B, AP1S1, TFEC, LAPTM4A, BAG3, FANCD2, LAMTOR3, MPZL1, SNX15, SAR1A, DYNLRB1, IQGAP3, NEK10, MAOA, GRK3, HVCN1, PPM1H, PMM1, KIF19, BLNK, CISD2,
TPI1, CSTB, NR1H3, GRINA, ELP5, HAUS3, MPP1, CASTOR2, CLN6, CUTA, PPIA, UHRF1, POP4, CH25H, STEAP3, CDCA8, PLA2G12A, FRRS1, PIMREG, YIPF1, NUF2, TTC27, MRPL45, TUBG1, TXNDC11,
MS4A12, NSMCE1, TSPAN32, COX16, TUBD1, EMILIN2, MTNR1B, ADK, PLK2, CKS2, ETFA, SCN3A, CHST12, E2F7, AKAP7, RRAGD, CDCA5, ASS1, COL4A2, PSMC1, TMPO, PLXNC1, NCAPG, TMEM268, STARD5,
UGDH, CANX, OAT, TRMT2B, HEBP1, MKI67, ENTPD5, CENPA, DEPDC1B, NRBF2, MRPS18C, HCN2, CSRP1, CENPQ, NEIL3, BCL2L11, PLIN2, ACP5, MSRB1, HADHB, CSF1, RHOQ, RRM1, NHSL3, TMEM63B,
PTTG1, NDUFA5, SLC17A5, SLC26A1, TRPV4, CISD1, ATP5MF, TBC1D2, TFDP2, CKAP2, S100A9, RFC5, TROAP, FLOT2, RAB2A, SLC44A2, MGP, TTK, SLC43A3, CCNB2, MCM10, GGT5, CDC25B, GPRC5B, MRPL13,
MRPL41, FKBP5, MOK, CHCHD10, DNAJC9, CCAR1, PPARG, SETD7, TMEFF2, PDIA4, PGAM1, TMED2, TACC3, GOT1, HSPH1, UQCC2, MRPL27, CORO2A, PHOSPHO1, DCTPP1, DNAJC10, BAG2, NAV2, ANLN, WDHD1,
GPRC5A, CBY1, SPC24, TALDO1, TUBGCP2, PLIN3, DHFR, GIT1, NDUFB9, RWDD1, NUCB2, EMC7, BABAM2, RRM2, ARFGAP3, BUB1B, GCLM, RPS27L, ALDH9A1, ELOB, ME2, TIMM17A, TMEM43, GLTP, OPA3,
TRIM59, TTC12, ATP2A3, CIP2A, CD24, EVA1C, BSG, PARK7, ADSS2, ZNF609, PALM, NUP37, TINAGL1, PRR13, SLC39A8, CLEC4D, HMBS, NFIL3, TAX1BP1, ABCD3, AKR1B1, BST1, HAGH, ARHGAP15, TCP11L1,
CDS2, TRAPPC2L, ME1, UCHL1, SYCE2, TCF19, HSP90B1, TBC1D16, VRK1, ATP5PO, ACYP1, CDCA2, NSF, PSEN2, METTL27, BCKDK, ATP6V0D2, NDRG4, TMEM38B, CFAP20, AUH, SLC25A51, NUSAP1, AURKA, DARS2,
HDGF, DPY30, AIFM2, CENPH, S100A8, VAMP4, NDUFS5, MBOAT2, RAPSN, SOCS2, REEP4, DUSP22, AK1, DCPS, VWF, USP2, SEC11C, CCHCR1, HADH, ARPP19, PSMB7, GHDC, COX6B1, APIP, AP2A2,
DAP, CEP55, GNS, HROB, S100A1, CDK1, APLF, DNAJC4, NUDT2, H2AZ1, INSL6, CENPF, EEF1A2, CHEK2, LHFPL2, NUP50, ATP6V1H, GYG1, NUP210, RAD51, FDX1, CDC25C, CENPW, MAP1LC3B, GAPDH,
NOCT, DNAJB1, GTF2IRD1, GEN1, STX5, KIF4A, HACD1, CRIP2, NPEPPS, TOX2, GBE1, GABARAP, COQ7, SPP1, PRSS50, TMEM192, CCDC34, PDE8B, SHCBP1, NDUFA12, KPNA2, FANCB, MYBL2, COX5A, AURKB,
PARVG, HASPIN, KIF14, DHRS1, PLEKHM1, ATP6V1G1, FAM162A, FUCA2, CEP170B, TOMM6, MIF, NASP, CCNE2, CEP19, SAPCD2, SPCS2, CLMP, MTX1, SMIM8, AAAS, MAPRE2, AK6, SMPD2, AP5S1, RECQL4,
FANCI, HINT1, NCEH1, EIF2D, PIF1, MFSD11, FGFR1, TMEM144, UNG, QDPR, PLXDC1, PLPP3, GDF3, PYCR3, PCLAF, IL2RG, LSM5, IKBKG, DLGAP5, ARL6, RAD51AP1, SH3GLB1, GLMP, TONSL, GSTO1,
RAB29, NQO2, MINDY4, BRWD1, PEF1, PLOD1, STK11IP, RTN3, PGK1, ATG13, HABP4, PNPLA2, OIP5, CERCAM, ALPK2, TARM1, UPF3B, MNS1, IFI30, ASPM, RNF26, GMNN, GPS2, TARBP2, RNH1,
EEIG1, DIAPH3, CDKN3, SUMO3, SLC38A6, STX3, MND1, SLC7A4, MICOS10, ALDOA, ABCB6, LHPP, ATAD2, KANK2, FABP7, OSBPL1A, ERGIC1, RFTN1, THRA, ATP5PF, TBC1D1, ABHD14B, CIRSR, EPAS1, TLR4,
ESD, UBE2T, NABP2, RNF128, EME1, MGST3, NHERF1, RIPK3, MIP, TEF, C19orf38, RPS6KC1, MLEC, BBX, TOR1AIP2, TNFRSF12A, TRAPPC1, KIF20A, AP3D1, NDUFS4, CLYBL, NDUFB6, DOCK3, TICRR, MRPS33,
TMEM271, PKMYT1, P4HB, NCAPH, VMP1, ATP5MG, ATP6V0D1, C3orf38, SPG21, HSPA5, KIF11, LY9, PRRX1, WWTR1, CADM1, TTYH3, ODC1, CUX1, RIPOR1, KNOP1, ATP6V1C1, SMURF1, HNRNPLL, SELENOM, MCOLN3,
CTNNB1, ABHD4, SPDL1, PDLIM5, STAM2
